Organism: Homo sapiens
Source: Enrichr library Kinase Perturbations from GEO
Set type: genes differentially expressed after knockdown, knockout, mutation or overexpression of the named gene
Resource: http://www.ncbi.nlm.nih.gov/geo/

Up-regulated or higher (300):
ACADM, ACAT1, ACSL4, ADAM9, AJUBA, AKR1B1, ALAD, ALKBH7, AMFR, ANAPC13, ANAPC5, ANKRD13A, ANO6, APIP, ASNSD1, ATG5, ATP11B, ATP5F1A, ATP5PB, ATP6AP2, ATP6V0C, ATP6V1A, ATP6V1D, BASP1, BEX3,
BKGD, BMP2K, BRD2, BTBD2, C9orf72, CAPZA1, CARHSP1, CCDC107, CDC42EP3, CDC5L, CDH2, CENPN, CENPP, CFAP410, CGGBP1, CHAC1, CHKA, CHP1, CIAO2B, CKS1B, CLCN3, CLIC4, CLN5, COMMD1, COQ10B,
COX18, COX4I1, COX5A, COX7A2, COXFA4, CREG1, CSNK1E, CSRP1, CTBP1, CTPS1, CTSZ, CUL1, CXorf38, CYB5R1, DAP3, DDA1, DEGS1, DENND5A, DESI2, DHX15, DMRTA1, DNAJB1, DNPH1, DR1, DSTYK,
DUSP14, DUSP3, DYNLL2, EDEM1, EFR3A, EIF4EBP1, EMC2, ENDOG, ENTR1, ETS1, FAIM, FAM234A, FAM76A, FBXO21, FBXO5, FDX1, FKBP3, FNIP1, FNTA, FOCAD, FRMD6, FSTL1, FTL, FXR1, FYN,
G6PD, GABARAP, GABRB3, GARRE1, GCLC, GDE1, GHITM, GINS4, GLRX2, GLUD1, GLUL, GNA11, GNS, GOLM1, GPD1L, GPX4, GRINA, GRPEL1, GUK1, H1-0, H2BC10, H2BC11, H3C8, HAGHL, HAUS1,
HDAC3, HEXIM1, HMOX1, HNRNPUL2, HS6ST1, HSPA8, ID3, IER2, IER5, IFI30, IFI35, IMMT, IST1, JAK1, KCTD10, KDM2B, KLF6, KPNA1, KPNA3, LCOR, LIMD1, LIN7C, LLPH, LMO4, LRIG2,
LRPAP1, LRRC14, MAP2K4, MCL1, MED4, METTL26, MFAP1, MINDY3, MPZL1, MRPL10, MRPL2, MRPL49, MSN, MTCH1, MTMR12, NAPEPLD, NARS1, NAXE, NDFIP1, NDUFA7, NDUFV2, NEDD8, NFKBIA, NFU1, NGRN,
NHERF1, NIBAN1, NIPA2, NIPAL1, NIPSNAP3A, NOC3L, NOP10, ODC1, OMA1, ORC2, ORC6, OTUD3, PBRM1, PC, PCBD2, PCYT1A, PDLIM5, PDPK1, PEA15, PGPEP1, PHGDH, PIGF, PLRG1, POLB, POLR1D,
POLR2G, PPDPF, PPM1B, PPP3CA, PPTC7, PRNP, PRUNE2, PSMB2, PSMD3, PSMD8, PSMG1, PTPMT1, PTRH1, PYGB, PYURF, QDPR, RAB10, RABGGTB, RCL1, REEP3, REX1BD, RFC1, RFK, RFWD3, RING1,
RIPK1, RMP64, RND3, RNF115, RNF4, RRAS2, RYBP, SARAF, SCAF8, SCAMP2, SDHB, SERTAD1, SGCB, SGTB, SIRAL1, SKP1, SLC12A2, SLC25A11, SLC3A2, SLC7A5, SMC4, SMDT1, SMIM14, SNAP47, SNAPIN,
SNIP1, SNRK, SNX14, SNX5, SOD2, SPG21, SPR, SPTAN1, SRP14, SRP72, STUB1, SUPT5H, TAX1BP3, TBC1D15, TIMM17A, TMA7, TMEM192, TMEM50A, TMX2, TOP1MT, TOR1A, TOR1B, TPRG1L, TPST2, TRADD,
TRAPPC2, TRAPPC2L, TSPYL4, TUBG1, TXNIP, UBA5, UBE2A, UBE2F, UIMC1, UQCR10, USP10, USP22, VAT1, VDAC3, VPS35, VTI1B, WASHC5, WBP1, WDR82, XPC, XPNPEP1, YEATS4, YTHDC1, YTHDF2, ZBTB11

Down-regulated or lower (300):
ACBD6, ADH7, ADM, AHCYL1, AK2, ANKH, ANKRD28, APEX2, APH1A, APRT, ARHGDIB, ARL6, ARL6IP4, ARSJ, BANF1, BBS12, BCL10, BGN, BHLHE40, BMPER, BRAF, BRINP3, C1QBP, C1R, CASP1,
CASP4, CASP8, CAVIN2, CBFB, CBX6, CCL13, CCNB2, CCND1, CDC20, CDKN3, CELA1, CEP19, CERS5, CETN3, CHCHD1, CHEK2, CHIC1, CHMP2B, CHMP4B, CKAP4, CLDN12, CNN2, COL6A3, COMT, COPB1,
CPSF1, CRABP1, CRELD2, CSGALNACT1, CUL5, CWC22, DAP, DAZAP2, DCTPP1, DEPDC1, DIPK1B, DKK3, DNAJB11, DNAJC10, DNAJC24, DPAGT1, DTWD1, DUS3L, E2F7, EBP, EDNRA, EI24, EID1, EIF4E, EIF5A2,
EMG1, ENTREP3, EPS8, ERG28, ERRFI1, ESM1, FABP5, FADS2, FAH, FAM149A, FAM216A, FASTKD5, FBLIM1, FBN2, FBXL14, FGF7, FKBP10, FKBP9, FLRT2, FMN1, FNDC4, GATAD1, GCLM, GEMIN6, GJA1,
GNA13, GNG11, GORASP2, GPNMB, GPR176, GPX8, GREM1, GRK2, GRK6, GSDMD, GSDME, GSTM3, GSTP1, GUSB, GYPC, HACD1, HCCS, HIVEP2, HLF, HMGCS1, HOPX, HSPA4L, IFIT1B, IFIT2, IFITM3,
IGF2BP2, IL1RAPL1, IL33R, INMT, IPO4, LAP3, LGALS3BP, LGALSL, LMNB1, LOXL3, LPAR1, LRRC59, LRRC8C, LRRK1, LRWD1, MAGT1, MAN2A1, MAOA, MBTPS2, MCM2, MCM4, MCTS1, MDK, MED30, MGAT4B,
MGP, MLKL, MMP3, MRPL44, MRPS35, MSL2, MTHFD2L, MTMR10, MTMR4, MTMR9, MZT2A, NAA10, NAF1, NDUFA9, NDUFB3, NDUFB7, NFKB1, NHLRC2, NR2F1, NUDCD2, NUDT2, NUDT3, NUP37, OAF, ODR4,
OGN, PABPC4, PAK1IP1, PAK3, PARP12, PBX1, PBX3, PCDH18, PCNP, PDS5B, PFN2, PIR, PLAU, PLK1, POGLUT2, POLR2M, POP4, PPP5C, PSME2, PTGS1, RAB13, RAB34, RAB9A, RAD23B, RAMP3,
RASA1, RBMS1, RBMS3, RBP1, RCC2, RCHY1, RDH10, REPS1, RESF1, REXO2, RFC4, RFTN1, RGCC, RHBDD3, RHOJ, RPL11, RPN1, RPS19BP1, RSAD2, RUVBL1, RWDD4, SBDS, SCAMP3, SEC23A, SEC24D,
SELENOK, SERPINH1, SFRP2, SH3KBP1, SHARPIN, SHKBP1, SKP2, SLC25A38, SLC29A1, SLC35B1, SLC39A7, SLC5A3, SLC5A6, SLC6A15, SMS, SNAPC3, SNRNP200, SOCS5, SPCS2, SPPL2A, SQLE, SRM, ST3GAL4, STEAP1, STK24,
SUCLG2, SUMF1, SURF4, TBCB, TBL1X, TCF20, TCOF1, TFE3, TGIF1, THBD, THY1, TIMM21, TIMM8A, TIPIN, TM4SF1, TMEM176A, TMEM70, TMEM9, TNC, TPBG, TRAM1, TRIM25, TSHZ1, TSN, TSPAN4,
TSPO, TTC39B, TTC8, TYW5, UBE2C, UBE2E1, UBXN4, UFC1, UGDH, UPP1, USP2, USP46, UTP20, UTP23, VASP, VEGFD, WDR3, WDR36, XIAP, YIPF5, YWHAH, ZFHX4, ZMPSTE24, ZNF22, ZNF521

Gene set: BRD4_druginhibition_224_GSE50865
Study: GSE50865
